Organism: Homo sapiens
Source: Enrichr library HDSigDB Human 2021
Set type: gene signatures collected for Huntington's disease research
Resource: https://www.hdinhd.org/

Genes (100):
ADGRB3, AKAP6, ANK3, APOE, ARGLU1, ATP1A2, BCAN, CDH18, CELF2, CKB, CLU, CNTNAP2, CPE, CRYM, CSMD1, CSMD3, CSPG5, CST3, CTNNA2, DCC, DCLK1, DDAH1, DGKI, DLG2, DLGAP1,
ENAH, EPHA6, ERC2, FARP1, FGF14, FRMD4A, GABRB1, GALNTL6, GLUL, GRIA1, GRIN2C, GRM5, GRM7, HES5, HNRNPA2B1, HS6ST3, IL1RAPL1, KCND2, KCNIP4, KCNN2, KCNQ3, KCNQ5, KCTD16, KIRREL3, LINGO2,
LRFN5, LRP1B, LRRC4C, LRRC7, LRRTM4, LSAMP, MACROD2, MGAT4C, MSI2, MT1X, MT2A, NDRG2, NEGR1, NKAIN2, NLGN1, NRG1, NRG3, NRXN3, NTRK2, NTSR2, NXN, OPCML, PDE4B, PENK, PHACTR1,
PHKA1, PLP1, PNISR, PRDM16, PREX2, PTN, PTPRD, QKI, RBFOX1, RGS6, ROBO1, ROBO2, RTN1, SGCZ, SIK3, SLC1A2, SON, SYT1, TCF4, TENM2, TRPS1, TSPAN7, TTR, TTYH1, VCL

Set: Genes Changed In Astrocytes Of zQ175DN Vs WT PMID32681824
Study: PMID:32681824
